# trichostatin A-3428

Organism: Homo sapiens
Source: Harmonizome dataset CMAP Signatures of Differentially Expressed Genes for Small Molecules
Set type: small molecule perturbation
Association: gene-small molecule associations by differential expression of gene following small molecule perturbation
Measurement: gene expression by microarray

Increased expression (99):
GEM REEP1 ULBP2 ANG CYLD GTF2B CRISPLD2 SIRT4 ZDHHC11 STON1 CXADR DPYSL4 ADD3 TXNIP SLC17A7 LIMA1 EFNA3 GLRX TUFT1 PBXIP1 FOLR1 NES TUBA4A IL21R RGS2
ELOVL4 TMSB15A TENT5C PDE4DIP FKBP1B ALDOC ZNF204P KIF5C MAPRE2 RPS6KA5 CEP112 GCHFR PIK3CD SYT11 FYN DNAJB4 DNAJC6 DNAJC12 HEY1 DZANK1 PRPH MLF1 DYRK3 KIFAP3 ACSBG1
MAST3 MCOLN1 SAT1 NME5 BEX4 CYP46A1 SERPINI1 SERPINB9 DHRS2 GSDMB SH3GL3 ZNF10 LYST CDKN2D EFNB3 ARMCX2 CCDC28A ITPR1 GRK5 RUNDC3B OASL HSPA2 DLX2 PPM1E CSRP2
GLCE OLFML2A ST3GAL5 PCDH9 RPL3L CAVIN1 CORO1A KIAA0513 RGL1 ADM RAI2 ZCCHC24 RTN2 MAP1B AHNAK2 CLGN SELENOP FSCN1 UBE2L6 STXBP1 RNASE4 SLC26A2 MVK GLDC

Decreased expression (99):
ACKR3, ADNP, AKAP8, AMIGO2, AP5S1, BANP, BCAR3, BRINP3, CALHM2, CASD1, CBFA2T3, CBR3, CCND1, COIL, CTCF, CTDSP1, CUL1, CYP20A1, DKK1, EGR3, EOGT, FAM30A, FBXW12, FJX1, FOXC1,
GABPA, GABPB1, GMEB1, GPR87, GPRC5C, GTF2I, GTF2IRD1, HIRIP3, HIVEP1, IMPACT, INHBB, IRS1, IRX5, KAT6B, KCTD15, KEAP1, KMT5B, LRFN4, LRP8, LUC7L2, LY6G5C, MCM9, MEPCE, MSL1, MYC,
MYD88, NFKB1, NME6, NRIP1, NSMAF, NUAK1, NUDT13, P2RY6, PHLDA3, POGK, PPAN, PPRC1, PRR15L, RASGRP1, RGS19, RIPPLY3, RPRD2, SCAF8, SETD1B, SFMBT1, SIDT1, SLC35F2, SLC6A14, SMAD7, SMAGP,
SMYD5, SNHG20, SNHG3, SREK1, STC2, TLCD3A, TMEM268, TOE1, TRIB3, TRIM16, TRIM8, TRPS1, TSKU, UBXN8, VPS54, XBP1, YJU2, ZC3H4, ZHX2, ZIC1, ZMIZ1, ZNF692, ZNF85, ZNHIT2
